# 6hr valproic acid

Organism: Rattus norvegicus
Source: Enrichr library TG GATES 2020
Set type: genes differentially expressed in rat or human cells and tissues after a compound
Resource: https://toxico.nibiohn.go.jp/english/

Genes (347):
Abhd3, Acad10, Acot1, Acot2, Acot3, Acot4, Acsl3, Adamts1, Adgre1, Adgrf5, Adh4, Adora1, Adora2b, Aig1, Akr1c1, Aktip, ALDR5, Ankrd46, Ap5z1, Apbb2, Apex1, Aqp1, Aqp11, Arhgdib, Arhgef26,
Arl11, Arl6, Arpc4, Arpp19, Asns, Atad3a, Atp6v0e2, Aurka, Aurkb, Azin2, Bcl2l11, Bco1, Bex3, Brd9, Btg3, Bud23, C1h11orf24, C2h4orf46, Cacna1f, Calcrl, Calml4, Ccdc159, Ccdc28b, Ccnb1, Cd93,
Cdc20, Cdkl5, Cdkn1a, Cep152, Chdh, Chmp4c, Chpf, Ciao2b, Cldn10, Cobl, Cobll1, Col12a1, Col1a1, Col1a2, Cpt2, Crat, Crebrf, Crls1, Crot, Crppa, Ctnnbip1, Ctps1, Cyb561, Cyfip2, Cyp1a2,
Cyp2d4, Cyp4a1, Cyp4a3, Cyp7a1, Cyyr1, Dapk1, Ddhd1, Ddi2, Ddx60, Dglucy, Dipk2a, Dnajc18, Dph5, Dscc1, E2f5, Ech1, Eci1, Ect2, Eif2b3, Eif4ebp3, Elovl6, Emp1, Enpp1, Enpp2, Epha3,
Ercc6l2, Evi5, Exosc1, Fabp5, Fam167b, Fam180a, Fdx2, Fgf21, Fmo1, Fmo3, Fnip2, Foxo3, Foxp1, Frzb, Fsd1l, Fzd4, Gatb, Gcsam, Gja4, Glyatl2, Gpsm2, Grtp1, Gstcd, Gtf2h1, H1f0,
H6pd, Hacl1, Hdgfl3, Heatr4, Hebp2, Herc3, Hivep1, Hmgn3, Homer1, Hs2st1, Hsd3b7, Hsdl2, Hsf2, Hspa4l, Hycc2, Hykk, Ifi44, Ifi44l, Ifit3, Igf2bp2, Igsf10, Il13ra2, Il1r1, Il6st, Impa2,
Ino80b, Ipo13, Iqgap1, Irf9, Irs3, Itpka, Kat6b, Klf12, Krt19, Lactb2, Lgalsl, Limk2, Lin37, Lmbr1, LOC100910237, LOC100910558, LOC102554026, LOC102557498, Loxl2, Lpcat3, Lpin1, Lrrn4, Lto1, Ly75, Map2k6,
Marcks, MCHM2, Me1, Mef2d, Mettl15, Mgll, Micall1, Mmd2, Mpdz, Mphosph6, Mpi, Mrpl49, Mtap, Mthfs, Mtmr11, Mturn, Mx1, Mybl1, Mylk, N4bp2, Nectin2, Nek6, Nemf, Nhlrc2, Noc2l,
Nop56, Nox4, Nr1d2, Nr2c2ap, Nr5a2, Nrg1, Nrtn, Nubp2, Olr59, Orai3, Omd, Osbpl11, P2rx4, P2rx7, P2ry14, P2ry2, Pals2, Pank3, Paqr8, Pard3, Pcgf6, Pctp, Pdk4, Pdlim1, Pdpn,
Pdxp, Pex11a, Pfn2, Pgpep1, Phgdh, Phlda3, Phtf2, Pigy, Pinx1, Pklr, Pla2g2d, Plek, Plin3, Plpp3, Pmepa1, Pmm1, Polr1e, Polr3g, Ppm1k, Ppp1r14a, Ppp2r1b, Ppp2r2d, Ppp3cb, Prelid2, Prim1,
Prkcb, Prlr, Prps2, Psat1, Psmd14, Psmg2, Ptpa, Ptprc, Ptprm, Pyroxd2, Rabepk, Rangrf, Rapgef5, Rarres1, Rbm17, Rbms3, Rcsd1, Rell2, Rgs4, Rhobtb3, Rnaseh2b, Rnf144a, Robo2, Rpp38, Rrp12,
Rsad2, RT1-Da, Sdc1, Sdhaf3, Setd4, Shpk, Siral2, Slc16a6, Slc20a2, Slc22a5, Slc25a32, Slc2a5, Slc34a2, Slc35b4, Slc46a3, Slc60a2a, Slc8a1, Slco1a4, Slfn5, Smim26, Snx21, Spink1, Srxn1, Ssx2ip, St8sia3,
Stard5, Stat1, Sulf2, Tbc1d31, Tbccd1, Tbl3, Tceal9, Tecpr1, Them4, Thrb, TIC1, Timeless, Timm10b, Timm9, Timp3, Tmbim7, Tmem11, Tmem184c, Tmem41a, Tmprss2, Tnfrsf12a, Tor3a, Tpd52, Tprn, Trak1,
Trim47, Trmt61a, Tspan8, Tssc4, Tstd3, Tubb5, Ube2n, Usp18, Usp8, Veph1, Vezt, Vipr1, Vps13b, Vps33a, Vsig10, Zdhhc2, Zfas1, Zfp420, Zfp532, Zfp955a, Zfp958l1, Zpr1
